# MK-3903_A549

Organism: Homo sapiens
Source: Harmonizome dataset Tahoe Therapeutics Tahoe 100M Perturbation Atlas
Set type: drug perturbation
Association: gene-drug perturbation associations by differential expression of gene following drug perturbation
Measurement: gene expression by RNA-seq

MK-3903 perturbation in A549 cell line (Tahoe Therapeutics)

Increased expression (100):
PDE4D AKAP12 HSP90AB1 EFNA5 CRIM1 EGFR ARIH1 HSP90AA1 ASPH ZSWIM6 GRB10 SPTBN1 ALCAM FAM107B ARHGAP26 PLOD2 UACA PITPNC1 PPP1R15A DSTN MYO10 FMNL2 NRG1 LDHA PABPC1
IGFBP3 EXT1 HSP90B1 NFKB1 MAML3 CXCL5 SLC35F3 PTK2 CXCL8 GOLGB1 TBC1D8 DCBLD2 PKM MKLN1 GLS2 HIVEP2 THSD4 EHBP1 TIPARP BIRC3 MACF1 LOC102724023 HMGA2 NFE2L2 HNRNPC
CCDC88A NPM1 PCBP2 TPM3 ATP2B1 FAM13A ABTB2 AKT3 SPAG9 TNIP1 QKI HIPK2 EREG TRIO KTN1 UBA6 NR3C1 EEF1A1 STC1 ASAP1 COPA USP34 LMO7 MCTP1 TXNRD1
DNAJC5 HERC4 BNIP3L IMMP2L NPAS2 USP3 CTNNA1 CD44 SMG1 WAC RAB10 DOCK5 SOD2 ABL2 GPATCH2L LIMCH1 CLTC MAP1B NBAS RND3 RAI14 NF1 PRKCA YWHAE PRRC2C

Decreased expression (100):
MT2A, TMSB10, MT1X, RPLP1, RPS19, ACTG1, MDM2, RPL35A, RPS16, FTL, SERPINE1, TPT1, EIF1, RPL23, RPLP2, RPS29, HIF1A, RPS24, RPL28, CYP24A1, COXFA4L3, RPL31, RPL26, RPS13, RPL38,
OSMR, S100A6, NPC1, RNF213, RPL12, BASP1, GAPDH, RPL32, ANGPTL4, RPL36A, RPL34, RPS6, ID1, RPS27A, KLF6, RPL7A, RPS11, RPL19, DUSP5, SLC25A37, RPS23, STAT1, IGFBP4, VCL, IFI6,
RPL37A, TGM2, NCOA7, RPL8, NDRG1, ACTN4, RPS21, TM4SF1, UQCRB, GPRC5A, FGD6, NRIP1, POLR2A, BCL2L1, RPL36, GPCPD1, CTSL, OGA, EGR1, PTMA, RPL13A, RPL30, RPLP0, DHRS3, WSB1,
RPS5, KPNB1, RPS20, ZNFX1, COX4I1, BMERB1, RPL35, IFIH1, RIGI, HNRNPH1, KIFC3, AGFG1, ANXA4, EIF4A1, KHDRBS1, SLC25A3, H3-3B, IRF2BP2, ACSL3, ABCA1, HLA-B, COX6B1, RPL37, TFPI, KDM3A
